Gene set: GSE111061 1 V 3 TOFACITINIB HUMAN
Species: Homo sapiens
Database: Enrichr library RummaGEO DrugPerturbations 2025
Study: GSE111061
Set type: genes differentially expressed after treatment with a drug or compound
Resource: https://rummageo.com/

Up-regulated or higher (78):
AQP5, ASB2, ASIC3, BRSK1, C11orf71, C3orf22, CCDC180, CHD6, CLDN3, CNN1, CRACR2B, CXXC4, CYB561A3, DCTD, DKK1, DPP7, DUS1L, DUS4L-BCAP29, ERCC1, FAM174B, FAM181B, FAM53B, FBXL22, FBXO6, FJX1,
FNDC5, FXYD7, GJC3, GOLGA6D, GPX4, GSC, HSD17B6, IL31, JPH2, KCNN4, KIF1A, KLHL35, KLK8, KRT19, LRTOMT, LSP1, MLXIPL, MYL11, NDUFS7, NDUFV1, NECTIN4, NEFL, NHLH2, NIPSNAP2, NSUN7,
OTX1, OXA1L, PDE9A, PEX39, PFKP, PHYH, PIGH, PNKD, PRRX2, QARS1, RPL12, RPL18, RPS19, RPS21, RPS28, RRAGD, SLC16A11, SLC39A13, SPTBN4, TAGLN, TMEM62, TNFRSF18, TNFRSF6B, VSIG10, WDR86,
WFDC2, WNT3A, ZNF367

Down-regulated or lower (138):
- ADGRB1 (adhesion G protein-coupled receptor B1)
- ADGRL2 (adhesion G protein-coupled receptor L2)
- ADNP (activity dependent neuroprotector homeobox)
- AFDN (afadin, adherens junction formation factor)
- AKAIN1 (A-kinase anchor inhibitor 1)
- AMOTL1 (angiomotin like 1)
- ARHGEF7 (Rho guanine nucleotide exchange factor 7)
- ARID1A (AT-rich interaction domain 1A)
- ARPP21 (cAMP regulated phosphoprotein 21)
- ASCC3 (activating signal cointegrator 1 complex subunit 3)
- ASDURF (ASNSD1 upstream open reading frame)
- ATAD2B (ATPase family AAA domain containing 2B)
- B3GAT2 (beta-1,3-glucuronyltransferase 2)
- B3GNT5 (UDP-GlcNAc:betaGal beta-1,3-N-acetylglucosaminyltransferase 5)
- B4GALNT2 (beta-1,4-N-acetyl-galactosaminyltransferase 2 (SID blood group))
- BASP1 (brain abundant membrane attached signal protein 1)
- BHLHE22 (basic helix-loop-helix family member e22)
- BNC2 (basonuclin zinc finger protein 2)
- BRAF (B-Raf proto-oncogene, serine/threonine kinase)
- CAPN8 (calpain 8)
- CCND2 (cyclin D2)
- CD109 (CD109 molecule)
- CELSR2 (cadherin EGF LAG seven-pass G-type receptor 2)
- CEMIP (cell migration inducing hyaluronidase 1)
- CEMIP2 (cell migration inducing hyaluronidase 2)
- CFHR3 (complement factor H related 3)
- CHD1L (chromodomain helicase DNA binding protein 1 like)
- CHST2 (carbohydrate sulfotransferase 2)
- CLASP1 (cytoplasmic linker associated protein 1)
- CMKLR1 (chemerin chemokine-like receptor 1)
- CMYA5 (cardiomyopathy associated 5)
- CNKSR3 (CNKSR family member 3)
- CREB5 (cAMP responsive element binding protein 5)
- CRKL (CRK like proto-oncogene, adaptor protein)
- CTNNB1 (catenin beta 1)
- CTNND2 (catenin delta 2)
- DACH1 (dachshund family transcription factor 1)
- DDI2 (DDI proteasomal shuttling factor 2)
- DSG3 (desmoglein 3)
- DYRK2 (dual specificity tyrosine phosphorylation regulated kinase 2)
- EHD3 (EH domain containing 3)
- ENC1 (ectodermal-neural cortex 1)
- EPGN (epithelial mitogen)
- EPHA2 (EPH receptor A2)
- ERCC6 (ERCC excision repair 6, chromatin remodeling factor)
- ERI1 (exoribonuclease 1)
- ETDA (embryonic testis differentiation homolog A)
- FARP2 (FERM, ARH/RhoGEF and pleckstrin domain protein 2)
- FBXO30 (F-box protein 30)
- FGF18 (fibroblast growth factor 18)
- FHDC1 (FH2 domain containing 1)
- FLNB (filamin B)
- FLRT3 (fibronectin leucine rich transmembrane protein 3)
- FMNL2 (formin like 2)
- FNBP1L (formin binding protein 1 like)
- FOXO3B (forkhead box O3B)
- FREM2 (FRAS1 related extracellular matrix 2)
- FZD7 (frizzled class receptor 7)
- FZD9 (frizzled class receptor 9)
- GPR161 (G protein-coupled receptor 161)
- HEG1 (heart development protein with EGF like domains 1)
- HOOK1 (hook microtubule tethering protein 1)
- HOXC13 (homeobox C13)
- HSPA2 (heat shock protein family A (Hsp70) member 2)
- IFFO2 (intermediate filament family orphan 2)
- IFT80 (intraflagellar transport 80)
- ILF2 (interleukin enhancer binding factor 2)
- JMY (junction mediating and regulatory protein, p53 cofactor)
- KANK1 (KN motif and ankyrin repeat domains 1)
- KCNK10 (potassium two pore domain channel subfamily K member 10)
- KDM5B (lysine demethylase 5B)
- KIF21A (kinesin family member 21A)
- KIFBP (kinesin family binding protein)
- KRT16 (keratin 16)
- LGR4 (leucine rich repeat containing G protein-coupled receptor 4)
- LGR5 (leucine rich repeat containing G protein-coupled receptor 5)
- LIG4 (DNA ligase 4)
- LIN9 (lin-9 DREAM MuvB core complex component)
- LRAT (lecithin retinol acyltransferase)
- MACF1 (microtubule actin crosslinking factor 1)
- MAST4 (microtubule associated serine/threonine kinase family member 4)
- MGAT5 (alpha-1,6-mannosylglycoprotein 6-beta-N-acetylglucosaminyltransferase)
- MICAL2 (microtubule associated monooxygenase, calponin and LIM domain containing 2)
- MICAL3 (microtubule associated monooxygenase, calponin and LIM domain containing 3)
- MLLT11 (MLLT11 transcription factor 7 cofactor)
- MTCL1 (microtubule crosslinking factor 1)
- MUC13 (mucin 13, cell surface associated)
- MXD1 (MAX dimerization protein 1)
- NECTIN1 (nectin cell adhesion molecule 1)
- NFIL3 (nuclear factor, interleukin 3 regulated)
- NHSL1 (NHS like 1)
- NRARP (NOTCH regulated ankyrin repeat protein)
- NRIP1 (nuclear receptor interacting protein 1)
- NXPE2 (neurexophilin and PC-esterase domain family member 2)
- OPHN1 (oligophrenin 1)
- OSBPL3 (oxysterol binding protein like 3)
- OXSR1 (oxidative stress responsive kinase 1)
- PARM1 (prostate androgen-regulated mucin-like protein 1)
- PCF11 (PCF11 cleavage and polyadenylation factor subunit)
- PDZRN3 (PDZ domain containing ring finger 3)
- PIRT (phosphoinositide interacting regulator of transient receptor potential channels)
- PPP1R15B (protein phosphatase 1 regulatory subunit 15B)
- PPP1R1C (protein phosphatase 1 regulatory inhibitor subunit 1C)
- PRICKLE1 (prickle planar cell polarity protein 1)
- PRPF38B (pre-mRNA processing factor 38B)
- PRRG4 (proline rich and Gla domain 4)
- PRRT1B (proline rich transmembrane protein 1B)
- PYGL (glycogen phosphorylase L)
- RAB3GAP2 (RAB3 GTPase activating non-catalytic protein subunit 2)
- RAPH1 (Ras association (RalGDS/AF-6) and pleckstrin homology domains 1)
- RASSF9 (Ras association domain family member 9)
- RGPD8 (RANBP2 like and GRIP domain containing 8)
- RSPO2 (R-spondin 2)
- RTKN2 (rhotekin 2)
- SAMD5 (sterile alpha motif domain containing 5)
- SAMD8 (sterile alpha motif domain containing 8)
- SERPINA1 (serpin family A member 1)
- SHF (Src homology 2 domain containing F)
- SHISA2 (shisa family member 2)
- SHROOM2 (shroom family member 2)
- SLC24A4 (solute carrier family 24 member 4)
- SON (SON DNA and RNA binding protein)
- SPMAP2 (sperm microtubule associated protein 2)
- SPTBN5 (spectrin beta, non-erythrocytic 5)
- STON2 (stonin 2)
- SULF2 (sulfatase 2)
- SYTL5 (synaptotagmin like 5)
- TENM2 (teneurin transmembrane protein 2)
- TIAM1 (TIAM Rac1 associated GEF 1)
- TMC7 (transmembrane channel like 7)
- TNFAIP1 (TNF alpha induced protein 1)
- TRIM10 (tripartite motif containing 10)
- TRIM9 (tripartite motif containing 9)
- UNC5B (unc-5 netrin receptor B)
- ZNF425 (zinc finger protein 425)
- ZNF562 (zinc finger protein 562)
- ZNF646 (zinc finger protein 646)
- ZNRF2 (zinc and ring finger 2)
